# IGFBP1

Organism: Homo sapiens
Source: CM4AI KOLF21J CRISPRi Gene Perturbation Atlas, Harmonizome

Up-regulated genes (256):
HSD17B7, TMEM156, OIT3, ELL2, GZMA, WNT8B, APOL3, PTPN22, TMEM72, NLRP6, ZNF114, FOXE1, SLC25A41, HLF, DGCR6, PPIG, TRIQK, CIBAR2, C3orf80, IL6, ZNF503, CNGB3, ACSM2A, DKK1, PGC,
FAM81A, RPL27, CEACAM6, PABPC1L2A, NPFFR1, GATA3, DNASE1L3, SDSL, PRB4, NYX, PXT1, DPRX, STK32C, CLCA1, KLHL6, C7orf57, SLC2A5, ADGB, SLC6A17, TNFSF8, TMEM270, TMEM255A, ITPRID2, CTSF, SOWAHB,
HTRA4, SLC28A2, TRMT9B, FHL3, TAS2R40, SERPINI2, CPLX4, OR6J1, LRRC14B, UTS2R, ZAR1L, SUPT3H, SERPINA9, TLR8, PAPOLB, TGM7, ZBTB16, AWAT2, VAC14, NKX2-6, LY6H, GOLGA6C, BTNL2, DIO1, METTL21A,
PASD1, SEMA3D, NLRP3, RPS15, AMIGO2, NCR3LG1, OR52P1, PLPP3, JPH2, ERVFRD-1, TRPC7, SPPL3, ANKRD30B, CHRM4, CLCA4, ISM2, UCP1, RPA2, PRB1, MYOM2, CPN2, PRSS38, SLC33A1, SPINK1, LVRN,
THPO, ARR3, FAP, TAS2R1, CH25H, COL26A1, MEIS1, CDK1, EEFSEC, NSA2, CCDC42, SPINK6, CASP5, TMEM40, SULT1A1, CPA3, CEMP1, HSDL2, SLC28A3, GSTT2, TMEM184A, ASAH2, TDO2, PSG11, ELMOD1,
OXGR1, FAM81B, TTLL10, CCDC87, CTXND1, UGP2, ZC3H12D, SLC26A9, GRIN2C, EML5, ZNF625, C11orf65, WFDC12, CAPN14, NANOGNB, HMX1, FRG2C, TRPM5, RTN4RL1, CLEC7A, MZT2B, LIMK1, ADAMTSL5, RAB40AL, TMEM106B,
CDRT4, OR52A5, THOC3, C9orf50, TREX2, PKP2, CRB1, STRIT1, ANKK1, FETUB, PRRX1, BCL2L11, SLC36A1, C2orf68, OCM2, OR14A16, ENTPD3, DAO, IGIP, SLC23A3, PRKCQ, TMPRSS11D, SPATA31A5, OR52K1, TRIP13,
BLOC1S6, BEAN1, PEX12, LY6G6D, GJA10, FAIM2, SHC4, GPD1, CFAP206, GLRA3, NXPE1, LYVE1, GRHPR, NPIPB2, GOLGA8K, MSANTD1, C7, CKMT1B, EFCAB3, FNDC1, TRIM15, GABRA5, RSPH10B, DOCK6, CFHR5,
SCNN1G, GPR35, LCN9, POU3F3, ZNF138, ZNRF3, VGLL3, CALHM3, ZNF560, CCR6, BTBD2, SPNS2, RDH8, TKFC, CEACAM20, STING1, ORMDL3, ZNF850, ST6GALNAC2, MT1HL1, GPR146, WFDC10A, FAM110C, TTLL8, ANXA4,
SMIM5, SLC35G5, PECAM1, SLAMF7, PALM, HAMP, DAND5, ZSWIM8, RILPL1, ACKR2, ZNF69, NXNL1, GATA6, EPB42, SLC6A12, S100A3, PLA2G5, AOC3, POLR1E, GRAPL, TMEM89, LOC124902436, CST7, OR10A6, PODN,
KCNH3, LACTBL1, LAT, RP1, IL17B, MAPK8IP2
